Organism: Homo sapiens
Source: Harmonizome dataset Tahoe Therapeutics Tahoe 100M Perturbation Atlas
Set type: drug perturbation
Association: gene-drug perturbation associations by differential expression of gene following drug perturbation
Measurement: gene expression by RNA-seq

Increased expression (100):
GRAMD1B, AKAP12, YBX3, ERRFI1, IMMP2L, PDE4D, HERC4, THSD4, HSP90AB1, NPM1, AGAP1, ZCCHC7, TFPI2, PRKDC, IGF1R, MDGA2, HNRNPA2B1, PPP6R3, TAS2R14, EIF4G3, ITGA2, EEF1A1, RIMS2, FMNL2, TRIO,
KCNQ5, LRPPRC, ERO1A, RAD51B, NIPBL, CSGALNACT1, DOCK5, EXOC4, YWHAZ, CLTC, HIVEP2, SEMA3C, ATP11A, PDE10A, MARCHF4, GPHN, ZFAND3, NHS, FUS, SLC2A3, PRELID2, DST, CAMKMT, NF1, PUM2,
KPNA4, RERE, YAP1, SMYD3, JMJD1C, DDX5, EXT1, ITPR2, HSPA8, WDR70, CMSS1, PLCB4, BASP1, HNRNPU, TPM3, SIPA1L1, ANKRD36, USP9X, MORF4L2, KDM2A, COPA, CCND2, HSPD1, HMGA2, CAMTA1,
TRIP12, TXNRD1, UBR5, MACF1, SVIL, PUM1, IPO7, ARID1B, PPM1L, PLOD2, SFPQ, LRBA, RICTOR, ASAP1, PDLIM5, STAU1, ATP1B3, PITPNC1, PTK2, CDK17, ELL2, TBC1D5, SRPK2, GBE1, DDX3X

Decreased expression (100):
GAPDH, RPL37A, EGR1, RPS8, RPL35A, RPS27, RPS3, VIM, RPL31, RPLP1, FTL, RPS29, RPL37, PTMA, RPL26, RPS21, RPL23, RPS27A, RPS10, RPS12, RPS15, HLA-B, RPS6, RACK1, RPS13,
RPS17, TPT1, RPS25, RPL34, YBX1, RPS19, RPL11, MT2A, RPL12, RPL9, TMSB10, RPL27, RPL8, MYL12A, MYL12B, RPL38, POTEF, RPL35, RPS23, RPL28, RPS14, IFI6, RPL13A, RPL5, RPS24,
RPS16, GNAS, YWHAB, RPL36, RPLP0, TPM2, HSP90B1, PTP4A2, ARPC2, RPLP2, RPS20, EIF1, S100A11, RPL19, RPS11, P4HB, ACTG1, LDHB, B2M, HDGF, WSB1, HLA-A, SCD, ANKRD12, EEF1G,
UQCRB, HSPA5, GSTP1, MEF2D, HELZ2, RPL17-C18orf32, RPL27A, RPL21, SRRM2, BPTF, PPDPF, PPP1R12A, COX4I1, PSMA7, IER3, TOP2A, ATP5F1E, HMGA1, RPL39, RPL30, COX6C, PKM, WNT2B, RPS2, RPL10A

Gene set: Celecoxib_NCI-H23
Celecoxib perturbation in NCI-H23 cell line (Tahoe Therapeutics)
